# CPC007 A549 24H-BRD-K18595892-10.0

Organism: Homo sapiens
Source: Enrichr library LINCS L1000 Chem Pert
Set type: genes differentially expressed after treatment with a drug or compound
Resource: https://clue.io/

Up-regulated or higher (57):
- ABCA1 (ATP binding cassette subfamily A member 1)
- ABL1 (ABL proto-oncogene 1, non-receptor tyrosine kinase)
- ADAM20 (ADAM metallopeptidase domain 20)
- AKR1C1 (aldo-keto reductase family 1 member C1)
- ALDOA (aldolase, fructose-bisphosphate A)
- AP3S2 (adaptor related protein complex 3 subunit sigma 2)
- ARHGAP28 (Rho GTPase activating protein 28)
- ARHGAP33 (Rho GTPase activating protein 33)
- ARSD (arylsulfatase D)
- ASB4 (ankyrin repeat and SOCS box containing 4)
- ASS1 (argininosuccinate synthase 1)
- ATP2A3 (ATPase sarcoplasmic/endoplasmic reticulum Ca2+ transporting 3)
- ATP2B1 (ATPase plasma membrane Ca2+ transporting 1)
- BATF (basic leucine zipper ATF-like transcription factor)
- BCLAF1 (BCL2 associated transcription factor 1)
- CA12 (carbonic anhydrase 12)
- CACNA1D (calcium voltage-gated channel subunit alpha1 D)
- CASP1 (caspase 1)
- CCKBR (cholecystokinin B receptor)
- CDC20 (cell division cycle 20)
- CDK2 (cyclin dependent kinase 2)
- CDK4 (cyclin dependent kinase 4)
- CFAP45 (cilia and flagella associated protein 45)
- CHMP2B (charged multivesicular body protein 2B)
- CHRDL1 (chordin like 1)
- CIZ1 (CDKN1A interacting zinc finger protein 1)
- CLASP2 (cytoplasmic linker associated protein 2)
- CLEC1B (C-type lectin domain family 1 member B)
- CLPX (caseinolytic mitochondrial matrix peptidase chaperone subunit X)
- CLTA (clathrin light chain A)
- COL4A3 (collagen type IV alpha 3 chain)
- DLEC1 (DLEC1 cilia and flagella associated protein)
- DNAJC9 (DnaJ heat shock protein family (Hsp40) member C9)
- DSG2 (desmoglein 2)
- DTL (denticleless E3 ubiquitin protein ligase adapter)
- FBXO24 (F-box protein 24)
- FN1 (fibronectin 1)
- FRS2 (fibroblast growth factor receptor substrate 2)
- GHR (growth hormone receptor)
- GRIN1 (glutamate ionotropic receptor NMDA type subunit 1)
- HBB (hemoglobin subunit beta)
- ILK (integrin linked kinase)
- ITSN2 (intersectin 2)
- MSH6 (mutS homolog 6)
- NABP2 (nucleic acid binding protein 2)
- NAXD (NAD(P)HX dehydratase)
- NOTCH1 (notch receptor 1)
- OTUB1 (OTU deubiquitinase, ubiquitin aldehyde binding 1)
- PCM1 (pericentriolar material 1)
- PLEKHH3 (pleckstrin homology, MyTH4 and FERM domain containing H3)
- PROS1 (protein S)
- RETREG2 (reticulophagy regulator family member 2)
- TRIM2 (tripartite motif containing 2)
- UTP14A (UTP14A small subunit processome component)
- ZNF783 (zinc finger protein 783)
- ZNHIT2 (zinc finger HIT-type containing 2)
- ZNHIT6 (zinc finger HIT-type containing 6)

Down-regulated or lower (16):
CALM1, CDK1, PTMA, ATF4, C2, LAX1, COL19A1, CAPN3, LINC00588, LRP10, CEP85, AKAP13, LBR, NPM1, CBR3, CENPN
